Set: CPC005 A549 6H-byssochlamic acid-10.0
Species: Homo sapiens
Database: Enrichr library LINCS L1000 Chem Pert
Set type: genes differentially expressed after treatment with a drug or compound
Resource: https://clue.io/

Up-regulated or higher (63):
- HLA-DRA (major histocompatibility complex, class II, DR alpha)
- INPP5B (inositol polyphosphate-5-phosphatase B)
- KCNMA1 (potassium calcium-activated channel subfamily M alpha 1)
- LILRB3 (leukocyte immunoglobulin like receptor B3)
- CPA2 (carboxypeptidase A2)
- KAZALD1 (Kazal type serine peptidase inhibitor domain 1)
- ABI2 (abl interactor 2)
- IDH3B (isocitrate dehydrogenase (NAD(+)) 3 non-catalytic subunit beta)
- ANK2 (ankyrin 2)
- PEA15 (proliferation and apoptosis adaptor protein 15)
- CDC27 (cell division cycle 27)
- ARHGDIA (Rho GDP dissociation inhibitor alpha)
- CRBN (cereblon)
- NR4A3 (nuclear receptor subfamily 4 group A member 3)
- LDB3 (LIM domain binding 3)
- ATP8A1 (ATPase phospholipid transporting 8A1)
- KDM4B (lysine demethylase 4B)
- ZNF329 (zinc finger protein 329)
- BTF3P11 (basic transcription factor 3 pseudogene 11)
- THRA (thyroid hormone receptor alpha)
- NRSN2 (neurensin 2)
- BMP3 (bone morphogenetic protein 3)
- EGOT (eosinophil granule ontogeny transcript)
- ATP6V0A1 (ATPase H+ transporting V0 subunit a1)
- DDX31 (DEAD-box helicase 31)
- IL16 (interleukin 16)
- ANK1 (ankyrin 1)
- NOS2 (nitric oxide synthase 2)
- NRTN (neurturin)
- HHLA1 (HHLA1 neighbor of OC90)
- NR4A2 (nuclear receptor subfamily 4 group A member 2)
- GFAP (glial fibrillary acidic protein)
- HNRNPA3 (heterogeneous nuclear ribonucleoprotein A3)
- ABCE1 (ATP binding cassette subfamily E member 1)
- ASGR2 (asialoglycoprotein receptor 2)
- CDC14B (cell division cycle 14B)
- JAG1 (jagged canonical Notch ligand 1)
- CD33 (CD33 molecule)
- APMAP (adipocyte plasma membrane associated protein)
- NOTCH2 (notch receptor 2)
- NTRK2 (neurotrophic receptor tyrosine kinase 2)
- ALG12 (ALG12 alpha-1,6-mannosyltransferase)
- NPRL3 (NPR3 like, GATOR1 complex subunit)
- BRCA2 (BRCA2 DNA repair associated)
- ENTPD4 (ectonucleoside triphosphate diphosphohydrolase 4)
- SHTN1 (shootin 1)
- GUF1 (GTP binding elongation factor GUF1)
- NRF1 (nuclear respiratory factor 1)
- CCDC30 (coiled-coil domain containing 30)
- OXA1L (OXA1L mitochondrial inner membrane insertase)
- CCKAR (cholecystokinin A receptor)
- ZNF821 (zinc finger protein 821)
- NRIP3 (nuclear receptor interacting protein 3)
- EIF3M (eukaryotic translation initiation factor 3 subunit M)
- TRPM3 (transient receptor potential cation channel subfamily M member 3)
- COX7C (cytochrome c oxidase subunit 7C)
- TMEM230 (transmembrane protein 230)
- ANXA11 (annexin A11)
- IGF1R (insulin like growth factor 1 receptor)
- HEG1 (heart development protein with EGF like domains 1)
- MRPL24 (mitochondrial ribosomal protein L24)
- PDK3 (pyruvate dehydrogenase kinase 3)
- BID (BH3 interacting domain death agonist)

Down-regulated or lower (28):
- ACBD3 (acyl-CoA binding domain containing 3)
- APBB2 (amyloid beta precursor protein binding family B member 2)
- ATXN7L1 (ataxin 7 like 1)
- BRD4 (bromodomain containing 4)
- CAPZA2 (capping actin protein of muscle Z-line subunit alpha 2)
- CASP10 (caspase 10)
- CCHCR1 (coiled-coil alpha-helical rod protein 1)
- CDC40 (cell division cycle 40)
- CENPC (centromere protein C)
- CREM (cAMP responsive element modulator)
- DNAJC22 (DnaJ heat shock protein family (Hsp40) member C22)
- DNASE1L1 (deoxyribonuclease 1 like 1)
- EEF1D (eukaryotic translation elongation factor 1 delta)
- EHD3 (EH domain containing 3)
- HEBP1 (heme binding protein 1)
- HLF (HLF transcription factor, PAR bZIP family member)
- KCTD5 (potassium channel tetramerization domain containing 5)
- MAN2B1 (mannosidase alpha class 2B member 1)
- NOSIP (nitric oxide synthase interacting protein)
- NR0B1 (nuclear receptor subfamily 0 group B member 1)
- NR0B2 (nuclear receptor subfamily 0 group B member 2)
- PAFAH1B3 (platelet activating factor acetylhydrolase 1b catalytic subunit 3)
- PRCP (prolylcarboxypeptidase)
- PSMB10 (proteasome 20S subunit beta 10)
- QTGAL (queuosine-tRNA galactosyltransferase)
- RAE1 (ribonucleic acid export 1)
- ST3GAL5 (ST3 beta-galactoside alpha-2,3-sialyltransferase 5)
- TLCD3A (TLC domain containing 3A)
